Gene set: CPC013 MCF7 24H-btb06091sc-10.0
Species: Homo sapiens
Database: Enrichr library LINCS L1000 Chem Pert
Set type: genes differentially expressed after treatment with a drug or compound
Resource: https://clue.io/

Up-regulated or higher (51):
- FDFT1 (farnesyl-diphosphate farnesyltransferase 1)
- PMM2 (phosphomannomutase 2)
- SMC1A (structural maintenance of chromosomes 1A)
- ARHGAP19 (Rho GTPase activating protein 19)
- PNP (purine nucleoside phosphorylase)
- ARHGAP22 (Rho GTPase activating protein 22)
- NOSIP (nitric oxide synthase interacting protein)
- GYS1 (glycogen synthase 1)
- PECR (peroxisomal trans-2-enoyl-CoA reductase)
- OGFOD1 (2-oxoglutarate and iron dependent oxygenase domain containing 1)
- COL2A1 (collagen type II alpha 1 chain)
- APOE (apolipoprotein E)
- FOXC2 (forkhead box C2)
- RAD50 (RAD50 double strand break repair protein)
- DKC1 (dyskerin pseudouridine synthase 1)
- IFT122 (intraflagellar transport 122)
- EI24 (EI24 autophagy associated transmembrane protein)
- CCND2 (cyclin D2)
- PROS1 (protein S)
- CACNA1D (calcium voltage-gated channel subunit alpha1 D)
- EDA (ectodysplasin A)
- MAST2 (microtubule associated serine/threonine kinase 2)
- MBNL2 (muscleblind like splicing regulator 2)
- TAF1A (TATA-box binding protein associated factor, RNA polymerase I subunit A)
- DDB2 (damage specific DNA binding protein 2)
- CDH17 (cadherin 17)
- APEH (acylaminoacyl-peptide hydrolase)
- HTR3A (5-hydroxytryptamine receptor 3A)
- ADCK2 (aarF domain containing kinase 2)
- UBQLN2 (ubiquilin 2)
- IDH2 (isocitrate dehydrogenase (NADP(+)) 2)
- HCG4B (HLA complex group 4B)
- GOLGA2 (golgin A2)
- DTNB (dystrobrevin beta)
- CTRB2 (chymotrypsinogen B2)
- LMO4 (LIM domain only 4)
- CDH16 (cadherin 16)
- ITGAE (integrin subunit alpha E)
- ATP2B3 (ATPase plasma membrane Ca2+ transporting 3)
- CCDC177 (coiled-coil domain containing 177)
- CYLD (CYLD lysine 63 deubiquitinase)
- DRD1 (dopamine receptor D1)
- CEP104 (centrosomal protein 104)
- ABCC3 (ATP binding cassette subfamily C member 3)
- BNC2 (basonuclin zinc finger protein 2)
- ALMS1 (ALMS1 centrosome and basal body associated protein)
- EXO5 (exonuclease 5)
- GNL3L (G protein nucleolar 3 like)
- BCL7C (BAF chromatin remodeling complex subunit BCL7C)
- PTK2B (protein tyrosine kinase 2 beta)
- PXMP2 (peroxisomal membrane protein 2)

Down-regulated or lower (90):
- ACTB (actin beta)
- ACTR5 (actin related protein 5)
- ADAM5 (ADAM metallopeptidase domain 5 (pseudogene))
- ADD3 (adducin 3)
- ADSS2 (adenylosuccinate synthase 2)
- ALDH3B1 (aldehyde dehydrogenase 3 family member B1)
- ALOX12 (arachidonate 12-lipoxygenase, 12S type)
- ALOX12B (arachidonate 12-lipoxygenase, 12R type)
- AMD1 (adenosylmethionine decarboxylase 1)
- ANKRD12 (ankyrin repeat domain 12)
- ANKRD2 (ankyrin repeat domain 2)
- ANXA3 (annexin A3)
- APOE (apolipoprotein E)
- ARIH2 (ariadne RBR E3 ubiquitin protein ligase 2)
- ARL1 (ARF like GTPase 1)
- ARL3 (ARF like GTPase 3)
- ASPH (aspartate beta-hydroxylase)
- ASTN1 (astrotactin 1)
- ATP6V1D (ATPase H+ transporting V1 subunit D)
- B4GALT7 (beta-1,4-galactosyltransferase 7)
- BABAM2 (BRISC and BRCA1 A complex member 2)
- BCAR3 (BCAR3 adaptor protein, NSP family member)
- BCL6 (BCL6 transcription repressor)
- BICD2 (BICD cargo adaptor 2)
- BMP7 (bone morphogenetic protein 7)
- CAD (carbamoyl-phosphate synthetase 2, aspartate transcarbamylase, and dihydroorotase)
- CAPN3 (calpain 3)
- CAPN9 (calpain 9)
- CD7 (CD7 molecule)
- CDC16 (cell division cycle 16)
- CDC25A (cell division cycle 25A)
- CES3 (carboxylesterase 3)
- CHRNA4 (cholinergic receptor nicotinic alpha 4 subunit)
- CNOT8 (CCR4-NOT transcription complex subunit 8)
- COA1 (cytochrome c oxidase assembly factor 1)
- COX5B (cytochrome c oxidase subunit 5B)
- DEFB1 (defensin beta 1)
- DHRS7 (dehydrogenase/reductase 7)
- DNASE2 (deoxyribonuclease 2, lysosomal)
- DUSP3 (dual specificity phosphatase 3)
- DUSP7 (dual specificity phosphatase 7)
- DYNLL1 (dynein light chain LC8-type 1)
- DYRK2 (dual specificity tyrosine phosphorylation regulated kinase 2)
- EED (embryonic ectoderm development)
- EPHB1 (EPH receptor B1)
- FBXW4P1 (F-box and WD repeat domain containing 4 pseudogene 1)
- FGFR3 (fibroblast growth factor receptor 3)
- FLAD1 (flavin adenine dinucleotide synthetase 1)
- FOLH1 (folate hydrolase 1)
- FXYD3 (FXYD domain containing ion transport regulator 3)
- GABRG2 (gamma-aminobutyric acid type A receptor subunit gamma2)
- GAS7 (growth arrest specific 7)
- GFI1B (growth factor independent 1B transcriptional repressor)
- GINS3 (GINS complex subunit 3)
- GNPDA1 (glucosamine-6-phosphate deaminase 1)
- GPR137 (G protein-coupled receptor 137)
- GUCY1A2 (guanylate cyclase 1 soluble subunit alpha 2)
- HDC (histidine decarboxylase)
- IFNA2 (interferon alpha 2)
- IQGAP1 (IQ motif containing GTPase activating protein 1)
- IRF5 (interferon regulatory factor 5)
- ITGB3BP (integrin subunit beta 3 binding protein)
- KCNK15 (potassium two pore domain channel subfamily K member 15)
- KHDC4 (KH domain containing 4, pre-mRNA splicing factor)
- KIFBP (kinesin family binding protein)
- KLHDC8A (kelch domain containing 8A)
- LAGE3 (L antigen family member 3)
- LBR (lamin B receptor)
- LHCGR (luteinizing hormone/choriogonadotropin receptor)
- LSR (lipolysis stimulated lipoprotein receptor)
- MSH6 (mutS homolog 6)
- MVB12B (multivesicular body subunit 12B)
- MYL9 (myosin light chain 9)
- NEK3 (NIMA related kinase 3)
- NET1 (neuroepithelial cell transforming 1)
- OCEL1 (occludin/ELL domain containing 1)
- PGM5 (phosphoglucomutase 5)
- PHC1 (polyhomeotic homolog 1)
- PIP (prolactin induced protein)
- PIP4K2A (phosphatidylinositol-5-phosphate 4-kinase type 2 alpha)
- PLS1 (plastin 1)
- PPP1R14B (protein phosphatase 1 regulatory inhibitor subunit 14B)
- SATB1 (SATB homeobox 1)
- STAT5B (signal transducer and activator of transcription 5B)
- TNFRSF11B (TNF receptor superfamily member 11b)
- TRAM2 (translocation associated membrane protein 2)
- TXNL4B (thioredoxin like 4B)
- UFM1 (ubiquitin fold modifier 1)
- XPNPEP2 (X-prolyl aminopeptidase 2)
- YRDC (yrdC N6-threonylcarbamoyltransferase domain containing)
